Gene set: Dexfenfluramine-29 mg/kg in Water-Rat-Kidney-1d
Species: Rattus norvegicus
Database: Enrichr library DrugMatrix
Set type: genes differentially expressed in rat or human cells and tissues after a compound
Resource: https://ntp.niehs.nih.gov/drugmatrix/

Up-regulated or higher (385):
Adtrp, PTHR1, Mrps35, Plbd2, Mrfap1, Gatm, Cotl1, Lamtor1, Dhtkd1, Slc27a2, Rtl8a, Btbd2, Hand1, Ptcd3, Dpp4, Cnpy3, Amfr, Rnf10, Ubqln1, Ggh, Dusp7, Rab11fip3, Atp6ap2, Dpp7, Apoe,
Spred2, Adra1b, Gabarap, Glmp, Atp5mc2, Fh, Slc22a18, Calml4, Cpeb4, Dab2ip, Uhrf2, Nlgn2, Pbld1, Esd, Ndufs7, Mast4, Tsc22d1, Pyroxd2, Etnk1, Cyb5a, Aifm1, Acaa1b, Thnsl2, Abhd17c, Calm3,
Arid2, Smtnl2, Crtap, Uqcrc2, Nr1h3, Ndfip1, Tacr1, Tpcn1, Cd74, Pdk2, Gnb1, Chpt1, Akr1b1, Hadh, Slc29a3, Fam120a, Ces1c, Lrpap1, C13h1orf115, Ybx3, Ndufa3, Adhfe1, Mycbp2, Ppp1cc, Pgap6,
Guk1, Lhpp, Glyatl2, Ctdsp1, Oplah, Dst, Anxa5, Atp6v1c1, Hspa2, Sdhb, Tmbim6, Tollip, Fbxo22, Sult1c2a, Bsg, Ciapin1, Akr1a1, Gstp1, G6pc1, Ddx6, Slc37a4, Popdc2, Pgam1, Bkgd, Iah1,
Ankrd46, Abca2, Glb1, RT1-Da, Tst, Wbp2, Echs1, Gldc, Xylb, Tns1, Ndrg1, Parp16, Tmem134, Col4a1, Khk, Auh, Cdo1, Agrn, Cryz, Dio1, Palm2akap2, Cox18, Adss2, Rmnd5a, Smad4,
Pnpla2, Slc2a5, Plekha1, Ppp2r1b, Cmbl, Clpx, Mims1, Sumo3, Epcam, Sptbn1, Pcbp1, Thada, Cxxc5, Slc25a3, Decr1, Agxt2, Zc3h15-ps3, Folr1, Slc13a2, Hadhb, Mbd3, Septin4, Mbtps1, Id3, Pnp,
Fbxw5, Crat, Immt, Pdcd7, Src, G0s2, Ldhb, Slc25a36, Zfx, Ezh1, Cyp1a1, Sdhd, Suclg1, Nnt, Eef1b2, Acsm2, Prkd3, Zfp36l1, Galnt11, Ehhadh, C1h9orf85, Plau, Aspg, Slc6a18, Gamt,
Coa5, Cpt1a, Mgst1, Crym, Rbm39, Cxhxorf38, Prkab2, Rpl6, Spp2, Slc19a1, Slc7a9, C1qbp, Tpt1, Fth1, Minpp1, Hspa5, Aspa, Gk, LOC690109, Ptgds, Apcs, Igsf11, Taldo1, Nherf1, Gdi2,
Nipsnap1, Mtarc2, Pgk1, Cib1, Zc3h7b, Tardbp, Lyplal1, Bdh2, Manba, Rhcg, Tmlhe, Clp1, Rbpms2, Slc22a1, Mtarc1, Tbc1d14, Slc22a5, Psenen, Ppfia4, Plekhb2, Idh3g, Rhot1, Ctsh, Uso1, Bri3,
Pla1a, Zfp638, Cubn, Prss8, Nudt4, Atp5f1a, Cyp2e1, Pttg1ip, Ldhd, Kiaa1191, Lad1, Ninj1, Rnf5, Atp5mc3, Anapc2, Trim28, Ugdh, Macir, Comt, Aadat, Hpn, Sf3b2, Acyp1, Acta2, Pc, Podxl,
Upb1, Psat1, Dgkg, Lzts2, Ip6k1, Kcna2, Adi1, Myh9, Gstt3, Rida, Cela1, Nisch, Ltbp4, Gprc5c, Ypel3, Cryab, Id2, Atp5f1d, Furin, Selenop, Ddc, Gclc, Clcnka, Ak3, Acadvl,
Cpq, Slc4a4, Sypl1, Igfbp3, Acy1, Atp6v1a, Hipk1, Sert1, Kctd6, Cdh1, Pah, Acaa2, Slc22a2, Osgin1, Cbs, Fbxw11, Chdh, Rere, Tff3, Pxmp4, Ctbp1, Umod, Ephx2, Kctd9, Clta,
Bex3, Cltc, Smpd1, Tmem252, Unc5a, Cd63, Psma1, Snw1, Rab11b, Ethe1, Eps8l2, Fmo1, Pts, Pxmp2, Nit1, Mtmr6, Grn, Txnip, Slc25a10, Slc7a7, Msh2, Atp5f1c, Ppp2cb, Marchf6, P4hb,
Mllt6, Ccdc47, Prodh2, Nat8f3, Slc17a5, Wdr1, Grhpr, Snx3, Zfp469, Pccb, Hmgn1, Adh1c, Gpx3, Gsta3, Slc3a2, Psmd2, Smad5, Sdcbp, Rraga, Slc3a1, Copa, Eci3, Pgrmc1, Fbp1, Stard7,
Lamp1, Slc38a2, Pck1, Sec31a, Hacl1, Apoo, Abhd14b, Ehd1, C20h6orf136, Rab4a, Scoc, Maf1, Smagp, Acss2, Tgm2, Ezr, Git1, LOC120102456, Acox1, Usp5, Degs1, Rbm8a, Hbs1l, Ptpn11, Ppm1b,
Rin2, Prkar2a, Pecr, Dusp3, Fam20c, Napa, Slc25a33, Higd2a, Cox5a

Down-regulated or lower (215):
Acadl, Acsl4, Adamts1, Akr7a3, Alas2, Alcam, Aldh6a1, Ankrd10, Ankrd13c, Anxa1, Arl6ip5, Atp5mc1, Atp5mf, Atp5pb, Atp5po, Atp6v1f, Babam2, Banf1, Bola1, Brox, Calb1, Calm2, Capn15, Ccng1, Cdc50a,
Cdipt, Chchd3, Chmp5, Churc1, Cope, Cops4, Cox14, Cox7b, Cstb, Ctnnal1, Cul3, Cxcl12, Cycs, Dapk1, Dcn, Defb1, Dis3l, Dnajc15, Dnpep, Efr3a, Eif2s1, Eif4a1, Eif4e, Eif4g2, Enpep,
Fbln5, Flna, Fxyd2, Gbe1, Gclm, Gpx8, Gsta2, Gucy1b2, H1f0, Hao2, Hddc2, Hdip1, Hmga2, Hmgn3, Hspe1, Ibsp, Inhbe, Inmt, Ints13, Irf2bpl, Itm2c, Itpa, Krt7, Lactb2, Lage3,
Lamp2, Laptm4b, Ldha, Ldhal1, LOC103690178, LOC302085, Lrp2, Ltap1, Macroh2a1, Marcks, Mat2b, Mmp2, Mmp9, Mrpl11, Mrpl16, Mrpl18, Mrpl43, Mrpl9, Mrps23, Mrps33, Mrps7, Msl3, Mxd4, Naxd, Naxe,
Ncbp1, Ndufb5, Ndufb8, Ndufv2, Nedd8, Nme2, Nptxr, Nrep, Osbpl9, Pabir1, Pacc1, Papss1, Park7, Pcolce, Pdcd6ip, Pfdn1, Pfdn5, Pgcka1, Phb2, Pitpnb, Pmpca, Polr2f, Polr2g, Pop5, Ppp1r1a,
Prdx1, Prdx2, Prph, Psma2, Psma4, Psma5, Psma6, Psmb3, Psmb7, Psmc2, Psme1, Psme2, Ran, Rbbp7, Rbis, Rdh16, RGD1561181, RGD1563521, RGD1564906, RGD1565157, Rnaset2, Rnls, Rpl10, Rpl10a, Rpl12,
Rpl21, Rpl23, Rpl32, Rpl35a, Rpl39, Rps10, Rps15, Rps17, Rps19, Rps20, Rps3a, Rps6, Rpsa, Rsl1d1, S100a1, S100a16, Sar1b, Scn4a, Scnm1, Selenof, Selenoh, Selenow, Slc22a12, Slc7a12, Snrnp27,
Snrpel1, Sod1, Son, Sostdc1, Sparc, Spp1, Stmn1, Stt3b, Sub1, Tagln, Tagln2, Tbca, Tceal8, Tceal9, Tcp1, Tgoln2, Timm13, Tm9sf2, Tmed7, Tmed9, Tmem14c, Tmem223, Tmem256, Tmem50a, Tnc,
Tpm2, Tuba1b, Tubb4b, Txn1, Tyrobp, Uba2, Ube2b, Ubl3, Uqcc2, Uqcrh, Urod, Use1, Vim, Vps25, Wtap
